# Chlorambucil-0.6 mg/kg in Corn Oil-Rat-Bone marrow-3d

Organism: Rattus norvegicus
Source: Enrichr library DrugMatrix
Set type: genes differentially expressed in rat or human cells and tissues after a compound
Resource: https://ntp.niehs.nih.gov/drugmatrix/

Up-regulated or higher (318):
Acp5, Acta2, Acyp1, Adgre5, Adora3, Adra1b, Adss2, Alad, Amfr, Anapc11, Anapc15, Anp32a, Anxa1, Apoa1, Arhgdib, Arpc1a, Asic3, Atp1b3, Atp5f1a, Atp5po, Baat, Bach1, Banf1, Bcas2, Bles03,
Bnip3l, Bpgm, Brd2, Bri3, Btf3, Btg2, C1h11orf58, C1qa, C1qb, C1qc, Canx, Capn15, Capn9, Carhsp1, Ccl6, Ccna2, Ccni, Ccr5, Cdc42ep3, Cdca8, Cdh1, Cdr2, Chst10, Chtopl1, Churc1,
Cib1, Cisd1, Cks2, Clec4a3, Clic2, Clk2, Clk3, Clta, Cndp1, Cnn2, Cnot8, Col10a1, Copb2, Cops9, Copz1, Cotl1, Cox17, Cox7a2l, Coxfa4l3, Creg1, Csde1, Cstb, Cxcl12, Cyb5a, Cyb5r4,
Cyp1a1, Cyp1b1, Dazap1, Ddx27, Dhrs1, Dnajc8, Dnajc9, Dync1i2, Dynll1, Ebf1, Echdc1, Edf1, Eef1b2, Eef1e1, Eef1g, Eif3h, Emb, Emc6, Fam111a, Fam117a, Fam89b, Farsb, Fbl, Fbxo9, Fcna,
Fech, Fermt3, Fth1, Fxyd2, G0s2, Gadd45a, Gda, Gemin6, Glod5, Glul, Gnb1, Gspt1, Gypc, H2az2, Hacd2, Hbs1l, Hcfc1r1, Hdgfl2, Hemgn, Hirip3, Hmbs, Hmg20b, Hnrnpf, Hnrnpk, Hopx,
Hsbp1, Hspa5, Hspa8, Ibsp, Ifrd2, Ikzf5, Inhbe, Inpp5f, Irf9, Isca2, Isy1, Kcna2, Pnp, Kmt2b, Lage3, Lamp1, Lamtor2, Lamtor4, Laptm5, Larp4b, Lcn2, Lcp1, Lgals1, Limd2, Llph-ps1,
LOC100910973, LOC120102456, LOC366772, LOC498277, Lrg1, Lsm3, Lsm5, Lsp1, Luc7l2, Lyl1, Lyz2, Mag, Manbal, Manf, Map2k5, Map3k12, Mat2b, Mcpt1, Med21, Memo1, Mgat3, Mgp, Mmp2, Mmp9, Mob2,
Morc3, Mpc1, Mrpl18, Mrpl30, Mrpl43, Mrpl53, Mrps14, Mrps25, Mrps35, Msrb1, Mtch2, Mtmr2, Nap1l1, Nap1l4, Ndufb11, Ndufb7, Nlgn2, Nme1, Nop10, Npc2, Nptxr, Nudt21, Nudt4, Orm1, Pabir1,
Papss1, Park7, Pcna, Pcsk7, Pecr, Per1, Pfdn1, Pfdn5, Pgk1, Pglyrp1, Plac8, Plbd1, Pnrc2, Pole4, Polr2c, Popdc2, Ppp1ca, Prpf39, Prr13, Psenen, Psmc1, Psmd13, Psmd3, Psmd4, Ptgds,
Ptpa, Puf60, Pycard, Rab5if, Rad23b, Ran, Rapsn, Rasgrp2, Rbm3, Rbm39, Rgr, Rhoa, Rnps1, Rpl10a, Rpl29, Rpl32, Rpl35a, Rpl39, Rpl6, Rps11, Rps20, Rps5, Rps7-ps20, Rps8, Rrm1,
Rsrc2, S100a9, Scn4a, Sdf4, Selenop, Septin1, Serp1, Sert1, Sft2d1, Slc7a9, Slpi, Smad5, Smarce1, Snrpa, Snrpb, Snw1, Snx2, Snx3, Snx5, Sparc, Spc24, Spp1, Sqor, Srsf11, Ssb,
Ssna1, Stmn1, Stmp1, Sub1, Tacc3, Taldo1, Tardbp, Tbca, Tceal8, Tcf19, Tcp11l2, Tfdp1, Timm17b, Tk1, Tln2, Tmem14c, Tnf, Tnfsf12, Tpsb2, Tpt1, Trak2, Tram1, Trappc1, Trappc2, Tsc22d1,
Tuba1b, Txn1, Tyrobp, Uba3, Ube2f, Ube2g1, Ubqln1, Ubqln4, Ubxn6, Uqcrc2, Uqcrh, Usp2, Vdac3, Vsir, Ybx1, Ypel4, Ywhag, Zmat2

Down-regulated or lower (282):
Abcc1 Abtb1 Actl6a Adprs Adrb2 Ahcy Akap17a Akap8 Akr1a1 Akt1 Alas2 Anapc2 Ankrd13c Anp32e Ap1s2 Ap2m1 Arap1 Arf5 Arhgap45 Arl5c Arl6ip5 Arrb2 Atad2 Atosb Atp5mc1
Atp5mc2 Atp5mc3 Atp6ap2 B3GNT1 Bex3 Brd3 Bzw2 C1qbp Ca2 Cad Casp2 Cd36 Cd37 Cd53 Cd63 Cd74 Cdc25b Cdc42 Cdipt Cdkn2c Cdv3l1 Cfl1 Chtop Clk4 Cnot9
Cnp Cnppd1 Copa Cops4 Coro7 Cox5a Csrp1 Ctbp1 Cxxc5 Dek Dennd4b Dennd5a Derl1 Dhrs11 Diaph1 Dnmt1 Dnpep Dohh Dpm2 Dusp7 Eef2 Eif2s1 Eif4a1 Eif4e Eif4e2
Eif5 Eif5b-ps1 Emc10 Etf1 F5 Fam76a Fbxo7 Fbxw5 Fcnb Fem1b Fgf9 Fgl2 Fhl1 Flna Fn3k Furin Gdi2 Ghdc Git2 Gmfg Gripap1 Grk2 Gsta2 Gtf3c1 H1f0
H2ax Hck Hipk1 Hk1 Hmga2 Hmgb2 Hnrnpm Hp1bp3 Ifngr1 Igfbp5 Il2rg Ints14 Ip6k1 Irf7 Itm2c Jkamp Kcnn4 Kdelr2 Kel Kmt5c Ldha Ldhal1 Lig1 LOC682398 LOC685548
Macroh2a1 Man2c1 Map2k1 Map4k3 Mcm4 Mgat1 Mgat2 Mki67 Mknk1 Mkrn1 Mogs Mpst Mrfap1 Mrpl28 Mrps5 Msl2 Myh9 Myo9b Ncln Nedd8 Nfe2 Nkg7 Nop53 Npy Nsmaf
Nup155 Nup210 Nxt1 Ostf1 Pcbp1 Pdia3 Pdlim1 Pgam1 Pgap6 Phb2 Pmpca Polr2g Ppp1r18 Prc1 Prdx2 Prelid1 Prg2 Prph Prps1 Psma4 Psma5 Psmb3 Psmc2 Psmd2 Psme2
Ptpn6 Ptprj Pttg1ip Rab27a Rack1 Rai14 Rasa3 Rb1 Rbm10 Rbm8a Rere Rexo2 RGD1561181 Rgs2 Rheb Rnasel Rnaset2 Rnf10 Rnpep Rpl10 Rpl12 Rpl23 Rps10 Rps15 Rps19
Rps3a Rps6 Rpsa Rrp7a S100a4 Samd9 Scarb1 Sdcbp Selenof Septin5 Serbp1 Serf2 Serpina3m Sf3b2 Sf3b3 Sh3bgrl3 Skap2 Slain2 Slc38a2 Slc6a18 Smco4 Smox Sptbn1 Srd5a3 Srgn
Srsf5 Stag1 Stat2 Stip1 Stk10 Stk38 Stradb Strip1 Stt3b Swi5 Tacr1 Tagln2 Tbce Tcp1 Tfam Tfrc Tgfbr1 Thada Tln1 Tmcc2 Tmed2 Tmed9 Tmem223 Tmem50a Tmpo
Tob2 Tollip Top1 Tor1aip1 Tpm4 Tprg1l Traf3ip3 Trim27 Trim28 Trir Tsc22d4 Ttyh3 Tubb4b Txnip Uba2 Ube2j2 Unc93b1 Urod Use1 Uso1 Usp33 Vdac2 Vps51 Vwf Wbp2
Wipf1 Xpo7 Ywhah Zdhhc16 Zfand6 Zfp260 Zranb3
